Gene list: Notch1 Reciprocal Secretomes N1Icd GSE72404 2
Species: Homo sapiens
Database: Enrichr library RNAseq Automatic GEO Signatures Human
Study: GSE72404
Set type: genes differentially expressed between conditions of a GEO RNA-seq study

Up-regulated or higher (250):
PNO1, SERPIND1, BMP2, SCG5, SQOR, QPCT, GNPDA1, IGFBP1, ENC1, CDK17, WTAPP1, PPIF, ERCC1, TNFRSF1B, NR4A3, M6PR, PODXL, GFPT2, SERPINA9, SLC25A37, ITPR3, CLGN, CBLN2, RAB31, WLS,
IL1RN, TRIB1, PXN, OAF, FLRT3, TAGLN3, AMPD3, IRAK2, ALAS1, ZNF697, SLCO4A1, ATP6V1H, DUSP6, SPSB1, STRIP2, PRKD3, PNP, MREG, ATIC, SH2B3, H2BC21, ITPR1, UPP1, NR3C2, RGL1,
ZNF792, RAC2, ATP2A3, COA7, PDE4B, PTPRU, MROH9, POLR1B, RGS17, STEAP1, DYRK3, SPRY2, OSBP2, MLKL, MCTP1, PIK3R1, CST1, PREX1, TNFRSF10B, IL1A, CITED2, FLCN, MRGPRX3, KCNJ15, POU2F2,
LCE1F, LAMC2, GRB10, EEIG1, SHANK1, ATP6V1B2, WNT7B, PI3, OTUB2, MAPK13, FER1L6, SRPK1, NAMPT, ANGPTL4, SLC6A8, SAT1, KIAA1217, COXFA4L3, KIF21B, IL13RA2, TNIK, MMP10, MAPKAPK3, PDCD11, MT1X,
JUN, ABRACL, UAP1L1, SPG21, DGAT2, SERPINB4, MARS2, PAQR3, ARNT2, SEMA7A, C9orf72, THBD, IVL, TNIP3, POLR3A, CORO2B, CPNE7, ZNF438, CA12, CXCL3, PROCR, GPAT3, CTSS, TM4SF19, URB1,
RPLP0P2, TRIM25, MEDAG, ROBO4, PLIN2, CACNA1A, DUSP16, HMGXB3, FBXO28, NEU1, MMP1, BCL2A1, CDKN2B, IFI16, TUBB3, E2F7, HPCAL1, KDSR, VPS26C, HMOX1, DUSP5, RAB7A, COL10A1, SLC43A3, SLC16A6,
GPNMB, BTN2A2, CSTB, RSL1D1, IL1B, EHF, LHFPL2, NOLC1, FOXQ1, SERPINB7, SERPINB3, TRMT6, TEX10, CTSL, CDCP1, NAMPTP1, SERPINB8, IL36RN, MMP3, SH3BP5, CHST11, GDF15, PFDN2, AHNAK2, GEMIN5,
IER3, CARS2, GM2A, CYGB, PDP2, SPRED2, TMX4, SERPINB2, NKX3-1, ARSG, CST4, EPB41L1, CST2, TNFSF15, FKBP1A, IRGQ, MMP12, CHST2, BHLHE40, PMP22, CCL3, WDR43, MCL1, FERMT1, GABRA2,
LRPPRC, TOMM34, RPF2, COLEC12, KYNU, DUSP4, CCL20, STX3, VEGFA, STAT6, FAH, RP11-465B22.3, HK2, LPIN1, CXCL5, TSC22D1, ABL2, SLC20A1, SOCS3, IL1RAPL1, FNIP1, SLC6A15, NRG1, MYO1D, PLEK2,
HDAC9, IARS1, HEPHL1, GBA1, ODC1, WASHC2A, MYC, TMCC3, NTSR1, CNIH3, LPXN, MIMS2, TNFRSF21, NUMB, CYP26B1, RP11-705C15.2, CYSTM1, FMNL2, DIP2B, NDP, SQSTM1, NRIP3, SYT7, MAPKBP1, IL36B

Down-regulated or lower (250):
ACTA2, ADAM19, ADAMTS12, ADARB1, ALCAM, AMIGO2, ANKRD13A, ANLN, ANTXR1, ARHGAP11A, ARSJ, ASPM, ATAD2, ATP8B1, B4GALT4, BDNF, BIRC5, BRIP1, BUB1, BUB1B, C12orf75, C1R, C1S, CAV1, CAV2,
CCDC80, CCN1, CCN2, CCN4, CCNA2, CCNB1, CCNB2, CDC6, CDCA5, CDCA8, CDH11, CDH2, CDH6, CDK1, CDK2, CEMIP, CENPE, CENPF, CENPU, CEP55, CFH, CHAF1B, CHEK1, CHN1, CHRM2,
CIP2A, CKAP2L, CLSPN, CLU, CNN1, CNN3, COL12A1, COL15A1, COL16A1, COL1A1, COL1A2, COL3A1, COL4A1, COL4A2, COL5A1, COL5A2, COL8A1, CPED1, CRIM1, CRISPLD2, CSGALNACT1, CSRP2, CTHRC1, CTSC, DCN,
DENND2A, DEPDC1, DIAPH3, DKK1, DKK3, DLGAP5, DLL4, DPYSL3, DSP, DTL, EDIL3, EFEMP1, EFEMP2, ELN, ERCC6L, EXO1, FANCD2, FANCI, FAT4, FBLN1, FBN2, FBXO5, FHL1, FKBP7, FOXM1,
FST, FSTL1, FSTL3, FZD7, GABARAPL1, GALNT10, GALNT5, GAS6, GBP1, GPC6, H2AZ1, HEG1, HELLS, HJURP, HMGB2, HMGB3, HSPA1A, HSPA2, ID3, IGFBP3, IGFBP7, IL7R, JADE1, KCTD9, KIF11,
KIF14, KIF18A, KIF20A, KIF20B, KIF23, KIF2C, KIF4A, KIFC1, KNL1, LAYN, LBH, LMNB1, LMO7, LOX, LOXL2, LPAR1, LRRN3, MASTL, MCM10, MCM3, MCM4, MCM6, MEIS1, MELK, MGAT5,
MKI67, MSRB3, MYBL1, MYH10, MYOCD, MYOF, NCAPD2, NCAPG, NCAPG2, NCAPH, NDC80, NEGR1, NID1, NID2, NIPAL3, NREP, NSD2, NUSAP1, OLFML3, P3H2, P4HA3, PALLD, PBK, PCDH18, PCNA,
PDE5A, PDGFRB, PHKB, PLCB4, PLEKHA2, PLK4, POLQ, PRC1, PRR11, PRSS12, PTGS1, PTN, PTTG1, RAB3B, RACGAP1, RBL1, RBMS2, RCAN1, RECK, RFC3, RGMB, RRM1, RRM2, SCARA3, SERPINE2,
SERPINH1, SGCD, SHCBP1, SHROOM3, SKA2, SKA3, SLC2A1, SLC4A4, SLC8A1, SLFN11, SMAD3, SMC4, SOCS2, SORT1, SPAG5, SPARC, SRGN, SSTR1, STC2, STIL, STMN1, SULF1, TACC3, TAGLN, TCF19,
TCF4, TEK, TENM3, TENT5C, TES, THBS1, TLE4, TMEM47, TMPO, TNFSF4, TOP2A, TOPBP1, TPM1, TPX2, TRHDE, TRIM59, TYMS, UBE2C, UHRF1, UTRN, VCAN, WDR76, XYLT1, YWHAH, ZWINT
